# Liver RNA M12 Module (Tan) PMID26900923

Organism: Homo sapiens
Source: Enrichr library HDSigDB Human 2021
Set type: gene signatures collected for Huntington's disease research
Resource: https://www.hdinhd.org/

Genes (700):
ABCG1, SIGLEC1, FOLR3, MS4A7, PPP1R18, THEMIS2, TICAM2, CD72, APOBEC3H, RAB8B, VCAM1, BASP1, GNA15, LILRA1, JAK1, KIF19, APOBEC3D, HMOX1, LEPROT, SLC12A6, COTL1, CLEC12A, IRF4, FCGR2C, SIGLECL1,
CHP2, TIPE2, PSD4, IL10RA, PKM, EVL, NCF2, EFR3B, RIPK3, ARHGAP9, FLT3, SLC37A2, TRPV4, SLC5A11, DMPK, C1QC, ACOD1, LIMK1, CYP4F11, MMP27, CCL24, RBL1, MMP9, DOK1, OXCT1,
CASP5, CYTH4, HLA-DMA, NEURL3, KIF21B, SLC38A1, TMEM86A, PLBD1, EHBP1L1, LRRC25, SSBP4, CD300E, ADGRE4P, SELPLG, CEP192, ST6GALNAC4, TMEM26, ENTPD1, WAS, CD300A, HRH2, NIN, APBB1IP, FCGR2A, LILRA4,
CCDC88A, IFI27L1, LOXL3, ALOX5AP, ARHGAP15, VAV1, GPR183, RAC2, PYCARD, MEFV, CD22, ARHGAP19, NCKAP5L, ZNF268, OSMR, IFNGR1, TBXAS1, SYK, FCGR3B, RSAD2, CD68, TLR7, GBP2, ITM2C, MCM4,
SLC7A7, EIF2AK2, INPP5D, CXCL9, SLFN12L, ARHGEF2, B4GALT6, NCKAP1L, PFKFB4, FYB1, GNPTAB, ST8SIA4, MYO1F, FMNL1, ATP1B3, EVI2A, RINL, MS4A4E, FLI1, SIGLEC24P, HCAR2, APOL1, NCF1, PSAP, PREX1,
APOBEC3B, RAP2B, TMC3, IMPDH1, ARL11, FAM111A, IRAG2, PROCR, LILRB1, BANK1, DOK2, PLCB2, SECTM1, POT1, MSN, POU2F2, CDC42SE2, CSF2RB, RAP1GAP2, ADGRE2, SP140L, CLEC6A, TMEM164, GBP3, ITGB7,
CACNA1F, RAB7B, UBASH3B, WDR1, ARHGAP27, STING1, SIRPA, UNC93B1, RUNX1, SLC31A2, MNDA, CALHM2, MS4A6E, PLEKHG4, MPEG1, DRAM1, P2RY13, TMEM132A, CCL15, RNF180, AP3M2, KCNJ16, IFI27L2, IQGAP1, RUNX3,
RHOH, AKNA, GNAI2, UST, LMO2, CD300LF, TNFAIP3, HLA-DQB1, C6, C1QB, TLR8, APOBEC3G, DOCK2, CKB, FPR1, EVI2B, DOCK11, DAPP1, GBP5, TMEM229B, FXYD5, ARHGAP45, P2RX7, NAIP, HPGDS,
ALDH3B1, LGALS3BP, CCL23, CCDC8, CFP, AMZ1, CMTM7, ME2, C3AR1, RGS10, RASSF4, LGMN, ADAMTS4, NCF4, ADGRE1, CMKLR1, ATP13A2, CTSC, CYP4F12, FGL2, SDCBP, SLC4A8, CD48, RAVER2, SOWAHC,
IRF8, SIGLEC14, CD44, SCIMP, MYO9A, PRDM1, CLEC1B, SLC16A3, DCK, ITGB2, MCOLN2, GBP1, DNAAF3, GFRA2, PYHIN1, RFTN1, FAM167A, SPATS2, TNFSF10, ACE, PLCG2, BIN2, RCSD1, CD200R1L, PAK1,
NEDD9, ADGRE5, STX11, ASB2, ADAP1, PLA2G4A, MS4A4A, PIK3CG, HCLS1, CD86, MSR1, GPSM3, FCGR2B, CCL2, TGFBR2, CLEC4F, LY86, CYBB, RNASE2, TSPAN15, HIP1, CD14, CDCA7L, KSR2, PPP1R3D,
ICOS, ABCA9, GPR35, PPFIA4, ARL4C, NIBAN1, SOAT1, KCNJ10, PTCH1, ICAM1, SLC7A8, CGAS, CCDC148, PILRB, ALDH18A1, NCF1B, FGD3, IKZF1, PRKCB, CCDC88B, CD40, SELENON, LILRA2, NFAM1, SLAMF9,
SIGLEC6, SIGLEC5, ARHGAP1, LPAR5, RELT, SLFN12, NECAP2, RASA4, FUT4, PLEKHO2, PLXNB3, PARVG, ADCY7, SIRPG, AKR1B10, CYRIA, SASH3, SLFN13, RHOG, IL16, ACVRL1, ITGAX, RASA4B, G6PD, IFI27,
PSMB8, CD33, CD180, LILRB5, SIRPB1, EPSTI1, FABP7, CD5L, FOLR2, HLA-DRB3, HLA-DQB2, FCER1G, HLA-DRB5, OAS1, FCGR3A, RNASE6, CTSS, DNAJB13, ABCC5, ENPP4, NXPE3, GNG2, AP1S2, APOBEC1, B3GALNT1,
NFKBIE, FPR3, EMP3, PLEKHO1, ARHGDIB, LY9, CD74, PROS1, SPTLC2, IL18BP, ASAH1, PMAIP1, NCAPG2, RIN2, LYL1, SLAMF8, PLEKHA2, HCAR3, CD7, IL10RB, TRPV2, SAMHD1, HLA-DQA1, RIMS3, APOL2,
STK17B, PLEK, PRUNE2, PTPN22, CYRIB, CD163, TNFAIP8, IL1A, HK3, ARHGAP25, KCNK13, FCGR1A, CSF1R, PARP14, LILRA6, LFNG, CCR5, GAB3, TIMD4, HVCN1, PTGER4, RASSF2, APOBEC3F, IL1B, SH3KBP1,
KCNJ9, LILRA5, TMC8, SLFN11, LPCAT2, PIK3R6, TOR3A, APOL3, SLFN5, PLEKHM3, CD84, FILIP1L, PTPRO, CXCR4, FGR, CD300LB, APOL4, APAF1, CD83, LAIR2, SAMSN1, CIITA, HK2, MARCHF1, SLC4A10,
IFI30, GALNT6, HACD4, WDFY4, GPR55, BCL2A1, PITPNM1, NLRC4, PLD3, ART2BP, ARMCX4, TLR6, LYZ, SMIM35, TNIP1, NLRP3, STK10, CXCL13, CLIC1, TMEM268, LAPTM5, SV2C, FCN1, VASP, NCF1C,
UBD, TNS4, ABCC1, EHD4, MYO1G, SLC16A9, SLC29A3, CMPK2, DOCK10, MARCO, PRAM1, RASGRP1, PPP1R9B, CAPG, AXL, VSIG4, BEND6, SLC15A3, PIK3R5, CYP4F3, PIK3CD, ITGA4, BATF2, BATF3, TMEM273,
MS4A8, SPIC, ARHGAP30, HAP1, PTPN1, KCTD12, IFIT2, FAM78A, SP110, FPR2, LYN, ALDH3B2, LAIR1, KIAA0513, SYN1, IGSF6, ADRB1, KCNA2, PIGZ, IFIT1B, HLA-DRB1, ABR, SLC8A1, HCK, IRAK3,
ITGAL, TYROBP, CA13, LY75, CD52, VAV2, TLR2, OAS2, ARHGAP4, ZNF484, PTGER2, RGS2, CREB5, TREML4, SLAMF7, PDE1B, LILRB2, RNASEL, AIM2, ANKRD44, CD80, ECSCR, IFIT3, NOD1, EN2,
P2RY14, CYSLTR2, PIP4K2A, CYP4F2, GPR65, CLEC4A, TMSB4X, ZBTB3, GLTP, MX2, CXCR6, MYH9, HDAC9, ADGB, C5AR1, GMIP, PLEKHM2, PPM1H, ZNF532, SLC44A2, ARG2, ORAI2, IFIT1, SETD7, ARHGEF6,
CD207, ARHGAP17, SYCP3, GNGT2, TBC1D9, TNFRSF11A, TOR4A, CKAP4, P2RY6, CYTIP, TRPM2, ABCG2, LILRA3, KIF23, CHST11, BATF, HLA-DRB4, FNBP1, IRF7, SLC11A1, CAP1, WIPF1, PTPRC, DENND1C, LCP2,
LST1, IL2RB, UNC13D, ELF4, NAAA, ABI3, KLRK1, CASP1, EPB41L3, CLEC7A, CSF2RA, PLA2G7, CSF1, CDS1, APOBR, CYBA, NXPE4, CD200R1, IL2RG, RARG, FGD2, SLA, DEGS2, CLEC4C, PDLIM4,
ITGAM, UCP2, TREM1, SLAMF6, TLR9, AIF1, CD53, APBA1, IL36R, TM6SF1, BTK, HAVCR2, ADAM23, AOAH, IL27RA, SNX5, MAP3K8, LGALS3, NLRP1, MBD4, SLC2A6, FCGR1BP, TMEM154, MX1, FBLIM1,
OASL2P, KLRC4-KLRK1, CRACR2A, GBGT1, SDC3, SP140, CLEC4D, LPXN, CORO1A, ANO6, ADCY4, HLA-DMB, STAT1, SH3BP1, CSF3R, TTYH3, TPCN2, TSPAN13, C1QA, CXCL16, TFEC, ATP8A1, RAB39A, ESYT1, SPIRE1,
ITPR3, SP100, CASP4, ELMO1, PCOLCE2, CARD9, RUBCNL, PTPRM, PROKR1, ADAM10, GRK2, TLR1, EBI3, RAB3IL1, RNASE3, FCN2, ADAMDEC1, SH3PXD2B, P2RY12, HLA-DQA2, CD300LD, AKR1B15, TRPS1, CTSB, SMC1B,
OAS3, ZFP90, CD28, IFI44, PLD4, MGAT4A, GDPD1, SNX20, MS4A6A, SLC28A2, SERPINA3, TIFAB, FERMT3, ARRB2, RGS19, OTULINL, CD274, RGS1, SUFU, MARCKS, CD300C, PKIB, EMILIN2, LY75-CD302, PTGS1

Study: PMID:26900923
